# Rvd6 Stereoisomer Post-Injury Trigeminal GSE138685 2

Organism: Mus musculus
Source: Enrichr library RNAseq Automatic GEO Signatures Mouse
Set type: genes differentially expressed between conditions of a GEO RNA-seq study

Up-regulated or higher (250):
1700066M21Rik, Abcd3, Abhd8, Acox1, Acp3, Acsl6, Actn4, Acvr2a, ADSS, Afap1l2, AI597479, Aldh18a1, Aldh6a1, Alpl, Ank2, Ankfy1, Antxr2, Ap1g1, Ap5m1, Api5, Arcn1, Arl8b, Atp1a1, Atp2c1, Baiap2l1,
Bhlhe40, Blcap, Bmi1, Brinp2, Brms1l, Brox, Bzw1, C9orf72, Cactin, Cacul1, Calu, Canx, Caprin1, Capza1, Cbfb, Ccng1, Cd44, Cd47, Cdc42se2, Cdh1, Cfl1, Chmp1b, Cipc, Clcn3, Cldn12,
Clic4, Cmtm6, Cnst, Colgalt2, Cpt1a, Csde1, Cse1l, Ctnnal1, Cyth3, Dck, Ddb1, Dmac2l, Dnajb4, Dnajc27, Dnajc5, Dner, Drp2, Dync1i2, Efr3a, Efr3b, Egr1, Eif2s3x, Eif4b, Eif5a2, Elapor2,
Elavl4, Elovl4, Eno2, Epb41l2, Esyt1, Etfdh, Fam107b, Far1, Fbxl16, Fbxl3, Fktn, Fut8, Gask1b, Gba2, Gcnt2, Gdi1, Gfap, Gja1, Glrb, Gnai3, Golph3, Gpm6a, Gpr62, Hif1a, Hmgcs1,
Hnrnpa2b1, Hps3, Iars2, Icmt, Impdh1, Ints3, Itfg1, Itgb1, Kbtbd2, Kctd10, Kctd20, Klhl2, Klhl7, Lasp1, Lgalsl, Lgmn, Lifr, Lrp10, Lrrc40, Luzp2, Lypla1, Lypla2, Mafb, Magee1, Mamdc2,
Mapk1, Mbtps1, Mcu, Mfsd8, Mpv17, Mpzl3, Msmo1, Mtmr2, Mtmr6, Mynn, Naa20, Nacad, Nacc2, Nbas, Ncdn, Nek7, Ntng2, Nxt2, P2ry1, Pcyox1, Pdcl, Pik3c3, Pja2, Pkia, Plekha1,
Plekha2, Pls1, Pls3, Pnpla8, Polr2b, Ppp2cb, Prkacb, Prkar1a, Prkar2b, Prokr1, Pros1, Prps2, Prx, Ptbp2, Ptp4a1, Ptprg, Pygb, Rab1a, Rab3a, Rab9b, Rap1gds1, Rcan2, Rcn2, Reep1, Reep2,
Reep5, Rimkla, Rnf10, Rtn3, Sacm1l, Scamp1, Sec62, Seh1l, Septin2, Serinc1, Serinc5, Serpini1, Sgms2, Sgpp1, Sh3bgrl, Shc2, Slc16a1, Slc17a5, Slc25a46, Slc30a9, Slc33a1, Slc38a1, Slc41a2, Slc44a2, Slc71a2,
Spcs3, Spock3, Spopl, Ssr1, Ssr3, St13, St6gal1, Steep1, Strap, Stt3b, Stxbp1, Sv2b, Svip, Svop, Tbc1d14, Tcea1, Tent4b, Tgfa, Tgoln1, Timp3, Tm9sf3, Tmbim6, Tmcc2, Tmed7, Tmem168,
Tmem184b, Tmem255a, Tmem65, Tnfrsf21, Tpm3-rs7, Trib2, Trim36, Trim67, Tspan7, Twsg1, Tyro3, Uba3, Ube2j1, Ube3a, Ugt8a, Unc50, Usp33, Ust, Vps35, Vwa5a, Yipf4, Ythdf3, Ywhae, Zfand5, Zmpste24

Down-regulated or lower (250):
Acaa2, Acp1, Actb, Ahcyl, Akap8l, Akr1a1, Angptl4, Apoe, Arid5b, Arl6ip4, Arln, Ascc1, Atp5f1c, Atp5if1, Atp5mc1, Atp5pf, Atp6v0e2, Atp6v1e1, Atp6v1f, Atp6v1g1, Atp6v1g2, Atraid, Bag1, BC031181, BC048546,
Brk1, Btf3, C1d, Castor1, Ccdc28a, Ccndbp1, Ccnq, Cd320, Cd63, Cdkn1b, Cgrrf1, Chmp2a, Chp2, Clpp, Clu, Cmas, Cnih1, Cnih4, Commd1, Commd6, Comt, Comtd1, Cope, Coprs, Cox6b1,
Crip2, Ctsl, Cuedc2, Cyb5a, Dad1, Dcps, Dctn3, Ddit3, Ddx56, Dimt1, Dnajc15, Dnpep, Dpp7, Dynll1, Eef1g, Eif1ad, Eif1b, Eif3k, Eif6, Elovl1, Elp5, Emc4, Emc6, Ergic3, Erp29,
Esam, Etfb, Exosc1, Fabp3, Fam178b, Fbxo6, Fgf12, Fibp, Fis1, Fkbp1b, Fkbp3, Ftl1, Fxyd2, Gins3, Glo1, Gm10053, Cycs, Gm14388, Gm28437, Gm28438, Gm6863, Gm9761, Gm9797, Grpel1, Gstm5, Gtf2h5,
Haus7, Hint1, Hmgn1, Hmox2, Hsbp1, Hsp90aa1, Hspb1, Idi1-ps1, Ifi27, Ift20, Ift38, Iftap, Itgb1bp1, Kif3a, Ldhb, Lgals1, Ly6a, Ly6c1, MARC2, Mea1, Med21, Mgll, Mia2, Micos13, Mmachc,
Mrfap1, Mrm3, Mrpl12, Mrpl13, Mrpl18, Mrpl28, Mrpl30, Mrpl36, Mrpl41, Mrps10, Mrps18a, Mrto4, Mt1, Mthfsd, Mtif2, Myl12b, Naca, Nans, Napa, Naxe, Nbdy, Ncbp2as2, Ncmap, Ndufa10, Ndufa9,
Ndufb9, Ndufs3, Ndufs7, Ndufs8, Ndufv1, Ndufv2, Nmb, Notch1, Oard1, Oaz1, Id3, Park7, Pcbd1, Pcp4, Pef1, Pemt, Phyh, Pigs, Pmm1, Pmvk, Polb, Polr1e, Pomp, Pop5, Ppcs,
Prdx4, Prelid1, Psma4, Psma5, Psmb4, Psmb6, Psmc5, Psmd4, Ptpn11, Rab24, Rasgef1c, Rbm4b, Rgcc, Rgs10, Rnasek, Rpl18, Rpl19, Rpl21, Rpl6, Rps5, Rps7, Rpsa-ps10, Rrp7a, Rsph9, Rtraf,
Sap18b, Sars1, Scg5, Sdhaf2, Serpinb6a, Sf3b5, Sh3bgrl3, Smdt1, Smim12, Smim30, Smyd2, Sncg, Snhg11, Snrpa1, Srp14, Srp9, Stmn2, Stmn3, Stoml2, Stub1, Stx8, Sumo3, Supt5, Tac1, Tango2,
Tax1bp3, Tecr, Them4, Thrsp, Timm22, Tmem147, Tmem176a, Tmem41a, Tmem50a, Tmem60, Tonsl, Tpi1, Tppp3, Trappc1, Tusc2, Txnl4a, Ubb-ps, Ube2d-ps, Uqcrh, Vdac2, Vgll4, Yif1a, Zfp688, Zfp830

Study: GSE138685
